CPC006 VCAP 6H-tw 37-10.0
Homo sapiens, Enrichr library LINCS L1000 Chem Pert

Set type: genes differentially expressed after treatment with a drug or compound
Resource: https://clue.io/

Up-regulated or higher (37):
AASS ADH5 ANGPT2 ARSL ATXN10 C11orf71 CAMSAP1 CAMTA1 CD55 CDKN1C CEACAM5 CEP76 CSF3R DFFB ERAL1 FAIM FBXO9 FLJ42627 GHR GOLGA1 GP6 GRN HDC HNRNPA3 JUN
KIR2DS5 NKAPD1 NPR2 NRF1 PARD3 PPIC PPP1R17 PRCP SPAG7 TANK TLCD3A XPNPEP2

Down-regulated or lower (52):
ABCE1, ABR, ADAM23, AGL, ALX3, ANKRA2, AOX1, APBB2, AQP1, ARHGEF2, ATP6V0A1, BAD, BCL7A, BGN, BLMH, BTF3, CCDC30, CCL17, CDC40, CEACAM5, COPS7B, CTSE, DYNC2LI1, ENDOU, FASTKD1,
FKBP4, FN1, FSD1, GAL, GTF3C2, HNRNPH2, IPO7, MCTP1, MYL9, NPR1, ODR4, OXCT1, P4HA2, PKLR, POLD4, PPP2R5D, PRAF2, PRUNE1, PSME2, RPA1, RPL18, RREB1, SLC25A46, TP53BP2, VAT1,
ZMIZ1, ZNF593
